Organism: Mus musculus
Source: BioGRID ORCS
Library: CRISPRn targeted mouse library (Liu, 2020) (CRISPRn, knockout, Cas9)
Format: Pool, negative selection
Genes scored: 566
Analysis: MaGeCK
Hit criterion: Score.1 (p-Value) < 0.05 AND Score.2 (FDR) < 0.05
Study: Liu X (2020), PMID 32355287

Hits (59):
- Pole2 (polymerase (DNA directed), epsilon 2 (p59 subunit)): p-Value 4.96e-06
- Rad54l (RAD54 like (S. cerevisiae)): p-Value 4.96e-06
- Fancm (Fanconi anemia, complementation group M): p-Value 4.96e-06
- Hinfp (histone H4 transcription factor): p-Value 4.96e-06
- Polk (polymerase (DNA directed), kappa): p-Value 4.96e-06
- Ube2a (ubiquitin-conjugating enzyme E2A): p-Value 4.96e-06
- Fanca (Fanconi anemia, complementation group A): p-Value 2.48e-05
- Nhej1 (non-homologous end joining factor 1): p-Value 2.48e-05
- Swi5 (SWI5 recombination repair homolog (yeast)): p-Value 2.48e-05
- Fancc (Fanconi anemia, complementation group C): p-Value 2.48e-05
- Sfr1 (SWI5 dependent recombination repair 1): p-Value 3.47e-05
- Abraxas1 (BRCA1 A complex subunit): p-Value 5.46e-05
- Faap100 (Fanconi anemia core complex associated protein 100): p-Value 7.44e-05
- Chaf1b (chromatin assembly factor 1, subunit B): p-Value 7.44e-05
- Exo1 (exonuclease 1): p-Value 8.44e-05
- Rpl13a (ribosomal protein L13A): p-Value 8.44e-05
- Ywhae (tyrosine 3-monooxygenase/tryptophan 5-monooxygenase activation protein, epsilon polypeptide): p-Value 8.44e-05
- Palb2 (partner and localizer of BRCA2): p-Value 8.44e-05
- Mgmt (O-6-methylguanine-DNA methyltransferase): p-Value 9.43e-05
- Supt6 (SPT6, histone chaperone and transcription elongation factor): p-Value 9.43e-05
- Polb (polymerase (DNA directed), beta): p-Value 0.000104
- Fancf (Fanconi anemia, complementation group F): p-Value 0.000134
- Rfwd3 (ring finger and WD repeat domain 3): p-Value 0.000144
- Mcm9 (minichromosome maintenance 9 homologous recombination repair factor): p-Value 0.000144
- Rtel1 (regulator of telomere elongation helicase 1): p-Value 0.000203
- Mtor (mechanistic target of rapamycin kinase): p-Value 0.000223
- Fancl (Fanconi anemia, complementation group L): p-Value 0.000283
- Lig4 (ligase IV, DNA, ATP-dependent): p-Value 0.000362
- Parp1 (poly (ADP-ribose) polymerase family, member 1): p-Value 0.000372
- Mus81 (MUS81 structure-specific endonuclease subunit): p-Value 0.000382
- Mcm8 (minichromosome maintenance 8 homologous recombination repair factor): p-Value 0.000432
- Mad2l2 (MAD2 mitotic arrest deficient-like 2): p-Value 0.000432
- Xrcc2 (X-ray repair complementing 2): p-Value 0.000432
- Fancg (Fanconi anemia, complementation group G): p-Value 0.000442
- Polq (polymerase (DNA directed), theta): p-Value 0.000541
- Trrap (transformation/transcription domain-associated protein): p-Value 0.000601
- Fancb (Fanconi anemia, complementation group B): p-Value 0.00061
- Pcna (proliferating cell nuclear antigen): p-Value 0.00072
- Xrcc6 (X-ray repair cross complementing 6): p-Value 0.000819
- Xrcc1 (X-ray repair complementing 1): p-Value 0.000829
- Cdca5 (cell division cycle associated 5): p-Value 0.000878
- Mdc1 (mediator of DNA damage checkpoint 1): p-Value 0.00117
- Fanci (Fanconi anemia, complementation group I): p-Value 0.00124
- Brca2 (breast cancer 2, early onset): p-Value 0.00182
- Cpsf1 (cleavage and polyadenylation specific factor 1): p-Value 0.0019
- Prpf19 (pre-mRNA processing factor 19): p-Value 0.00193
- Rad18 (RAD18 E3 ubiquitin protein ligase): p-Value 0.00225
- Ddx11 (DEAD/H box helicase 11): p-Value 0.00234
- Xrcc5 (X-ray repair complementing 5): p-Value 0.00253
- Babam2 (BRISC and BRCA1 A complex member 2): p-Value 0.00263
- Helq (helicase, POLQ-like): p-Value 0.00311
- Ascc3 (activating signal cointegrator 1 complex subunit 3): p-Value 0.00312
- Brca1 (breast cancer 1, early onset): p-Value 0.00347
- Pold1 (polymerase (DNA directed), delta 1, catalytic subunit): p-Value 0.0036
- Baz1b (bromodomain adjacent to zinc finger domain, 1B): p-Value 0.00394
- Rps3 (ribosomal protein S3): p-Value 0.00396
- Chd1l (chromodomain helicase DNA binding protein 1-like): p-Value 0.00402
- Vcp (valosin containing protein): p-Value 0.00443
- Lig1 (ligase I, DNA, ATP-dependent): p-Value 0.00452

Screen: Decreased resistance to drug in CH12F3, Methyl methanesulfonate (MMS) 50 µM
The authors combined chemical screens using 36 DNA-damaging compounds with targeted CRISPR knockout screens focused on 414 DNA repair genes in the mouse CH12F3 lymphoma cell line.
Cells: CH12F3 (Lymphoma Cell Line)
Setup: Drug Exposure, 12 Days, Methyl methanesulfonate (MMS) 50 µM
Phenotype: response to chemicals
